LJP006 SKBR3 3H-radicicol-0.12
Homo sapiens, Enrichr library LINCS L1000 Chem Pert

Set type: genes differentially expressed after treatment with a drug or compound
Resource: https://clue.io/

Up-regulated or higher (34):
- JMJD6 (jumonji domain containing 6, arginine demethylase and lysine hydroxylase)
- APBB2 (amyloid beta precursor protein binding family B member 2)
- TBC1D4 (TBC1 domain family member 4)
- RHOB (ras homolog family member B)
- LPL (lipoprotein lipase)
- HSPA8 (heat shock protein family A (Hsp70) member 8)
- GSTM3 (glutathione S-transferase mu 3)
- LIMCH1 (LIM and calponin homology domains 1)
- MSLN (mesothelin)
- HSPE1 (heat shock protein family E (Hsp10) member 1)
- WNT5A (Wnt family member 5A)
- HSPB1 (heat shock protein family B (small) member 1)
- MAP4K4 (mitogen-activated protein kinase kinase kinase kinase 4)
- HSPD1 (heat shock protein family D (Hsp60) member 1)
- ABLIM1 (actin binding LIM protein 1)
- DNAJA1 (DnaJ heat shock protein family (Hsp40) member A1)
- COL11A1 (collagen type XI alpha 1 chain)
- HSPA1A (heat shock protein family A (Hsp70) member 1A)
- MEIS1 (Meis homeobox 1)
- BAG3 (BAG cochaperone 3)
- BCL6 (BCL6 transcription repressor)
- MS4A4A (membrane spanning 4-domains A4A)
- PTX3 (pentraxin 3)
- HSPH1 (heat shock protein family H (Hsp110) member 1)
- PLAAT3 (phospholipase A and acyltransferase 3)
- DNAJB1 (DnaJ heat shock protein family (Hsp40) member B1)
- RGS1 (regulator of G protein signaling 1)
- IRS2 (insulin receptor substrate 2)
- DDIT4 (DNA damage inducible transcript 4)
- DCN (decorin)
- DNAJB4 (DnaJ heat shock protein family (Hsp40) member B4)
- CES1 (carboxylesterase 1)
- HSPA6 (heat shock protein family A (Hsp70) member 6)
- HSPA2 (heat shock protein family A (Hsp70) member 2)

Down-regulated or lower (25):
- CXCL9 (C-X-C motif chemokine ligand 9)
- EREG (epiregulin)
- IGHM (immunoglobulin heavy constant mu)
- JAG1 (jagged canonical Notch ligand 1)
- GATA2 (GATA binding protein 2)
- IER3 (immediate early response 3)
- CLIC4 (CLIC family member 4)
- FKBP11 (FKBP prolyl isomerase 11)
- SLC39A8 (solute carrier family 39 member 8)
- ARMCX2 (armadillo repeat containing X-linked 2)
- CDC20 (cell division cycle 20)
- TNC (tenascin C)
- CYP1B1 (cytochrome P450 family 1 subfamily B member 1)
- PLEKHM1 (pleckstrin homology and RUN domain containing M1)
- FRZB (frizzled related protein)
- CA12 (carbonic anhydrase 12)
- CCND2 (cyclin D2)
- HES1 (hes family bHLH transcription factor 1)
- CBR3 (carbonyl reductase 3)
- TIPARP (TCDD inducible poly(ADP-ribose) polymerase)
- ID1 (inhibitor of DNA binding 1)
- BMP2 (bone morphogenetic protein 2)
- GAL (galanin and GMAP prepropeptide)
- IGFBP6 (insulin like growth factor binding protein 6)
- LTF (lactotransferrin)
